# SETD5

Organism: Homo sapiens
Source: Harmonizome dataset CM4AI KOLF21J CRISPRi Gene Perturbation Atlas
Set type: gene perturbation
Association: gene-gene perturbation associations by differential expression of gene A following perturbation of gene B
Measurement: gene expression by RNA-seq

SET domain containing 5. This function of this gene has yet to be determined but mutations in this gene have been associated with autosomal dominant mental retardation-23. Alternative splicing results in multiple transcript variants encoding different isoforms. [provided by RefSeq, May 2014] (NCBI Entrez Gene Database, 55209)

Increased expression (253):
CCDC92, PRDM6, SPNS3, POMC, CCL5, CALR3, FAM221B, FOXP3, PLA1A, ABCA10, CCR6, MUC13, SHISA8, PLCXD3, IMPG1, SPEF1, FZD1, GYS2, SULT6B1, DNAJC5G, MEIS1, KCNA3, CCDC83, PNLIPRP2, CLEC4A,
PCDHB8, C8orf48, OR2AG1, CLEC12B, CD1C, PCDHB6, SH2D6, CXorf65, CD160, NR1H4, DDN, SACK1C, PCDHB1, OR52A5, MAP3K7CL, GNLY, GUCY2F, RGPD3, OR51L1, SOWAHB, OR5V1, MUC22, MMP20, VSX1, ACOT12,
OIT3, SPP2, MS4A18, C1orf146, GJB3, LRRC52, UCN2, ADH1A, DIRAS2, GYPB, C19orf67, SLC39A5, B3GALT2, MAS1, SPMIP9, LTF, WNT9B, TIMD4, SAMD11, OPN5, IL1R2, C7, UTS2, NR0B1, S100G,
FAM107A, PRDM7, ODAPH, DIPK2B, TMEM275, ALPG, H2BC1, PHF24, PCDHGA9, ADGRG7, CEACAM8, SLC2A5, PRR4, RASAL1, RAB44, ZNF436, RS1, CXCL14, TBX20, RNF151, PLVAP, HLF, ELF5, TNFRSF13B, PCDHA8,
DMP1, PRR18, RUNX3, GDF10, OVOL3, TMEM233, UROC1, MAGEB3, VIT, DEFB1, PCDHB10, LRRD1, GAL3ST2, CPA2, KCNJ15, OR56B1, CLCA2, APOL1, GCM2, DHH, KRTAP2-2, ITPKA, SULT1C3, ABCD2, IL10RA,
COL6A5, CIB4, MAGEA12, PSG3, ZNF534, CYP4Z1, MYF5, EFCAB3, SERPINB13, FOSB, ANKRD62, CPSF4L, TOPAZ1, NTSR2, DGCR6, MEFV, DRD5, VWA3B, TEKT5, LPAR5, PLGLB2, MMP3, LY96, GFRAL, ZMYND12,
NFE2, SMPD1, MEIG1, SYT5, PRSS21, IL23R, SPAG6, TRIML1, HIC1, ABCA4, RTP3, PITX3, CD226, KCNU1, B4GALNT1, TAS2R41, ANGPTL6, PRH2, CA5A, NCR3, A1CF, SLC38A8, FCRL1, PADI1, LARGE2,
LBHD1, IRX3, ATXN7, SLC17A5, PLXNA3, MEF2C, PPP6R3, ATG4D, KCTD10, EPHB4, PSMD12, RELB, CAPZA2, ZNF471, GOLGA6L4, GEMIN5, SHFL, TRMT1, NOM1, LDAF1, ECM2, WAS, URB2, PGAP1, PPP1CC,
ITCH, ZNF404, MRPL35, GALNT9, CLC, B3GNT9, MYT1L, SMIM10L1, OMD, DAPK3, ZNF20, OCEL1, DMAC2, DVL1, TTC1, AREL1, LNX2, ABHD2, STPG1, C10orf95, TRIM52, SOCS2, PTPDC1, LRIG1, RARRES2,
ZNF587, COPS3, ZC3HC1, METTL23, ANOS1, DTX3, PSMA2, CTSK, DGCR2, MARCHF10, KLKB1, RACGAP1, TSKU, MVB12B, MLX, CWC22, TATDN1, SGO2, NRF1, VAT1, ABCC10, XAB2, LRRC23, MOB1B, AXIN1,
WDR19, XPO7, HSPD1

Decreased expression (125):
RDH5 LGR6 CA9 AP5B1 ADCY10 ANAPC2 CPSF1 AKAP7 ECRG4 ANGPT1 FANCE BIN2 MGLL CACNA2D4 ZNF385C LRRC32 CCDC154 LRRC43 ZNF703 TMPRSS15 TMEM88 GJA4 IZUMO3 CD68 PCDHA6
PRB2 C3orf80 SMIM45 GGN AMIGO1 CST7 TTC16 BOK RBM24 DRD4 C10orf105 CD52 IDI2 PLET1 DAW1 CCDC177 DAPL1 PNCK DEUP1 MTFP1 TTLL3 PMPCB SCN4A SHANK1 DKKL1
CYP4X1 MDFI ZNF816 ALKBH3 ATRNL1 PZP SORL1 UCK2 NUDT9 RAB3IP SLC16A8 FAM163A ADAM20 NAT2 STK31 EPAS1 NTN4 RPS26 ARHGEF6 APBA1 PAFAH2 HMGCS1 AKT1 RBMS1 DOK4
C20orf203 ZNF580 ELOA MTF2 SLC25A23 NDUFB1 SEMA5A CALHM2 DUSP10 SACK1A C2 SERF1B PODNL1 ITGA11 POLR2J2 PA2G4 ARL6IP5 GYPC GAS7 PDE4A VPS39 BDH2 CAB39L RABL3 CCDC149
SELENBP1 MAGED2 CCDC74A PCIF1 TRUB1 SLC38A4 ZNF569 PTDSS1 OSBPL7 IL23A LOXHD1 VILL OCA2 SPON1 ARID5A CXXC1 XKR9 C12orf42 VAC14 RDH13 RAB1B PWWP2B ZNF696 NAMPT ZNF32
